# RLF

Organism: Homo sapiens
Source: Harmonizome dataset CM4AI KOLF21J CRISPRi Gene Perturbation Atlas
Set type: gene perturbation
Association: gene-gene perturbation associations by differential expression of gene A following perturbation of gene B
Measurement: gene expression by RNA-seq

rearranged L-myc fusion.  (NCBI Entrez Gene Database, 6018)

Increased expression (250):
NDST4, GRIA2, GABRA6, NUGGC, FBLN7, GFI1, TRPV5, GUCY2D, ANKK1, DLL4, TBATA, SLC16A6, CSTL1, HBA1, GPR151, KRT20, TOMM20L, PCDHGB3, EBAG9, SLC25A45, DUSP10, TMEM191B, PERM1, OR2AG1, TCAIM,
TRPC5OS, CAPS, IRX1, IL17B, SERPINC1, TAS2R43, HEPACAM, SLCO1C1, CCNO, PSMA8, C10orf90, RTN4RL1, WNK4, FXYD4, FXYD3, VCX, GRP, CRYAA, CHRNB3, NMUR2, SLC22A7, GAD2, LOC102724877, NOXRED1, MAFA,
CLCA1, COXFA4L2, PLN, DPP6, GPCPD1, PROC, GRAP, ABCA8, PCDHGC4, GPR132, PACSIN2, IL1R1, CAPN9, TAS2R60, TYROBP, CATSPERH, SPMIP10, LOC114841035, ERLN, IRF2-DT, CIMIP3, H4C14, H2BC17, HAO1, RAG2,
MTMR11, TACR2, S100G, DNMT3L, FPR1, FFAR2, CES3, SLC22A16, KLHL32, SPOCK2, PARP3, SLC16A11, ATXN2L, SCRG1, PCDHA2, PTPRQ, CCR9, ARMS2, KLRF1, MSX1, NR1I3, SLC22A25, AMHR2, LDHAL6A, CD48,
CHRD, GLUD2, TTC9B, KLK15, ZFP92, OR56A3, SIRPG, PABPN1L, TBX1, RSAD2, PTPN20, FAM151A, RASL11A, NPPA, AMH, PCDHGB1, FBXO38, GAL3ST2, SMIM17, SLC38A8, CLDN34, UBQLN3, CCDC27, TMEM139, SMR3B,
COX6A2, MAB21L1, TMEM135, AGXT2, CYP4F22, PLET1, ALOXE3, EEF1D, MAP3K19, C2orf66, CPSF4L, SPATA31E1, DPRX, C11orf91, HS3ST6, NPAS4, PTGDR, TREH, LRRN4, EOMES, TYRO3, ITLN1, MC5R, SMPD3, ZPBP,
PLGLB1, PHOX2A, OR52N4, HLA-DQB2, PPEF2, POTEI, FUT6, ZNF534, DBX2, BAG2, AGR2, MSMP, OR1B1, LY6G6D, KMO, LGALS14, PLA2G4D, CSDC2, CITED1, GPR146, SERPINB5, GAS2L2, KCNC2, C3orf49, GALNT17,
TCTA, TM6SF1, GLIS1, VPS13D, RUSC2, CTNNA2, PSMC6, ANOS1, GBGT1, NPAS1, COL9A1, PDCD4, PHLDA2, NAIP, TRIB2, PPP1R21, KSR2, SHE, ADAM21, RNF34, SF3B1, GTF2H2C, DVL1, PKIA, SPX,
ADAMTS19, MR1, NEDD4L, ZFYVE28, GPHN, ODF2, SAMD3, ORMDL1, EVL, ABHD4, CBX5, SORBS2, KIAA0232, B3GLCT, CASP8, DPYSL2, TIMP3, ENTPD1, ZNF844, DAB2IP, HIBADH, FLOT2, AP3S2, DNAH14, AP5B1,
ZNF621, ARHGEF2, ANK3, MAT1A, ACER3, SLC22A23, REV3L, SRSF8, RPS6KA5, SLC38A12, RASAL2, DCPH1, MARCKS, CHODL, MAPK10, DYRK3, MTARC1, LIMD2, TMX4, RTF2, ITGB4, LRP2, KMT2D, GRK2, ZNF71

Decreased expression (163):
RLF, CYP2U1, CACNG2, EPHX4, ATF6B, CLDN23, MRPL52, CAV2, LRP3, ACTG1, UPK3A, FSD2, BST2, CCDC112, NEFH, PCSK1, CFAP77, MPZ, NUP62CL, NUFIP1, ARHGAP30, CFL1, IRX3, BHLHE40, CD101,
RSPH6A, APOB, ASCL2, KCNE2, LDHC, IL2RB, KCNJ8, A1CF, JSRP1, OAZ3, NAT2, SLC9A2, NFIX, VCX3B, BEND5, B4GALNT1, GPR68, TMPPE, ADGRG1, IDO2, CAGE1, P2RX1, CIMAP2, VXN, CFAP100,
KASH5, ALAS2, SLC2A7, KANK4, ARL5C, CNTD1, VILL, NOXA1, PIAS3, ZNF688, DPPA2, AKR7A2, VPS37B, SLC5A6, PDE6G, SGCZ, TRIM73, ADGRA2, ZNF750, VPS39, IGSF8, CASR, MAGEL2, SIAE, CALM1,
DPF2, NAIF1, SOX4, RPL17, ZYX, EPHA7, RPL30, H1-5, B3GALT5, MRPL16, ANG, METTL22, CENPH, NPM1, CRYL1, RTF1, ATP10D, FGD3, VPS52, BRD10, COX5A, NAT10, UBE2N, MPDU1, ZNF391,
SYNJ1, STK17A, ESS2, MT2A, PPM1J, ACTB, CGAS, UBE2S, CD24, EIF3B, CD36, ZNF770, DGKZ, TAF5, PSMG1, TNS2, IGFL4, TMEM272, CDR2L, APP, ZBTB10, SMG5, ZFAND2A, PMAIP1, GRHL3,
GUCY2C, SNRPG, BTF3, RABEP1, RABGEF1, SDR42E1, GRIK4, ZNF317, TRNT1, KBTBD7, IGBP1, NDUFS6, FAAP20, ZNF253, COCH, CAB39, TP53BP2, SOCS3, OSBPL3, USP1, BMI1, DESI1, TOMM7, ZNF430, FBXO45,
CACNG6, RBM19, STARD3NL, CACNA1B, SASH1, SNRPA1, SGTA, DRAXIN, ABCB7, RPS17, SAP18, SDHAF1, PLPP2
